Organism: Homo sapiens
Source: Enrichr library LINCS L1000 Chem Pert
Set type: genes differentially expressed after treatment with a drug or compound
Resource: https://clue.io/

Up-regulated or higher (37):
- AGT (angiotensinogen)
- C4BPA (complement component 4 binding protein alpha)
- CACNA2D2 (calcium voltage-gated channel auxiliary subunit alpha2delta 2)
- CALCA (calcitonin related polypeptide alpha)
- COL14A1 (collagen type XIV alpha 1 chain)
- COL9A3 (collagen type IX alpha 3 chain)
- CORO1A (coronin 1A)
- DLK1 (delta like non-canonical Notch ligand 1)
- EPHA3 (EPH receptor A3)
- ETV1 (ETS variant transcription factor 1)
- EZR (ezrin)
- FABP5 (fatty acid binding protein 5)
- FGFR3 (fibroblast growth factor receptor 3)
- GALNT3 (polypeptide N-acetylgalactosaminyltransferase 3)
- GPNMB (glycoprotein nmb)
- H2BC12 (H2B clustered histone 12)
- H2BC12L (H2B clustered histone 12 like)
- H2BC5 (H2B clustered histone 5)
- HERC5 (HECT and RLD domain containing E3 ubiquitin protein ligase 5)
- HERC6 (HECT and RLD domain containing E3 ubiquitin protein ligase family member 6)
- HP (haptoglobin)
- IFI44L (interferon induced protein 44 like)
- IL1R1 (interleukin 1 receptor type 1)
- LAMP3 (lysosome associated membrane protein 3)
- LAMP5 (lysosome associated membrane protein 5)
- MAGED1 (MAGE family member D1)
- MFAP4 (microfibril associated protein 4)
- MX1 (MX dynamin like GTPase 1)
- PLAGL1 (PLAG1 like zinc finger 1)
- RBP1 (retinol binding protein 1)
- RPL37A (ribosomal protein L37a)
- RSAD2 (radical S-adenosyl methionine domain containing 2)
- SELENOP (selenoprotein P)
- STXBP1 (syntaxin binding protein 1)
- TCFL5 (transcription factor like 5)
- TFF3 (trefoil factor 3)
- THBS4 (thrombospondin 4)

Down-regulated or lower (17):
- TFPI2 (tissue factor pathway inhibitor 2)
- COL3A1 (collagen type III alpha 1 chain)
- HSPA8 (heat shock protein family A (Hsp70) member 8)
- TM4SF1 (transmembrane 4 L six family member 1)
- CD52 (CD52 molecule)
- LOX (lysyl oxidase)
- KRT81 (keratin 81)
- KRT18 (keratin 18)
- JADE2 (jade family PHD finger 2)
- COL4A2 (collagen type IV alpha 2 chain)
- TRIM2 (tripartite motif containing 2)
- HEXB (hexosaminidase subunit beta)
- GATA3 (GATA binding protein 3)
- SRGN (serglycin)
- POSTN (periostin)
- BCAT1 (branched chain amino acid transaminase 1)
- KRT7 (keratin 7)

Set: LJP008 A375 24H-I-BET-0.12
